Gene set: CLEC7A
Species: Homo sapiens
Database: Harmonizome dataset LINCS L1000 CMAP CRISPR Knockout Consensus Signatures
Description: C-type lectin domain family 7, member A. This gene encodes a member of the C-type lectin/C-type lectin-like domain (CTL/CTLD) superfamily. The encoded glycoprotein is a small type II membrane receptor with an extracellular C-type lectin-like domain fold and a cytoplasmic domain with an immunoreceptor tyrosine-based activation motif. It functions as a pattern-recognition receptor that recognizes a variety of beta-1,3-linked and beta-1,6-linked glucans from fungi and plants, and in this way plays a role in innate immune response. Alternate transcriptional splice variants, encoding different isoforms, have been characterized. This gene is closely linked to other CTL/CTLD superfamily members on chromosome 12p13 in the natural killer gene complex region. [provided by RefSeq, Jul 2008] (NCBI Entrez Gene Database, 64581)
Link: https://ncbi.nlm.nih.gov/gene/64581
Set type: gene perturbation
Association: gene-gene associations by differential expression of gene A following perturbation of gene B
Measurement: gene expression by L1000 assay

Increased expression (249):
GNAI1, MAGEA3, WDR7, OAS3, CHGB, SSBP2, MX1, IGFBP5, CASP10, HERPUD1, HSPB1, SCNN1A, IFI44, MUC5B, MAGEA12, HS2ST1, IFIT1, OAS1, ISG15, MUC4, KLK6, JUP, HSD11B2, OAS2, EDN3,
MYRF, SELENOP, MTUS1, MX2, HOXB6, NCOA3, STAT1, HOXC6, COL15A1, ALDH1A1, KLF6, IFI44L, TSPAN8, HSPA2, RBBP4, SPINK1, MBD2, YWHAH, GCNT3, MEN1, ITGA6, MAN1A1, MAB21L2, HOXB7, L1CAM,
KLK10, ABCG2, FKBP5, MYO1D, DLK1, ENPP2, AKR1B10, IVNS1ABP, S100A7, MLXIP, NEFM, MME, CEACAM5, CAMK2N1, RAMP1, CEACAM1, STAT3, STX1A, CASP2, RPS6KA1, HEPH, MYH11, TGFBR2, LASP1, LIF,
QPRT, PCSK1, PRPH, ITGB4, ATF4, SGPP1, JUNB, MVP, CTSZ, ELAVL1, SERINC5, ODAM, SYT1, KCNN4, WFDC1, DEFB1, CD164, ETHE1, JADE2, CXADR, AMDHD2, LGALS4, GUCY2C, RAB25, PTBP2,
TGFBR3, NR4A2, GABRE, UQCRC2, MAP2K6, CH25H, USP18, MAP3K1, RGCC, A2M, CTDSPL, AOPEP, AGPS, RCAN2, GDE1, SNTB1, CLTB, SMYD2, IDH2, CNN1, UBR5, PDZK1IP1, LDLR, COL18A1, RELB,
ENO2, TRH, FDX1, PRSS21, AKR1C2, HERC6, BMERB1, CLDN10, TM4SF4, NID1, CHRNA3, OXA1L, DCTN4, RHOA, FA2H, FLNA, PRAME, PALLD, DENND4C, MT2A, LY6D, ACTB, ETFB, PTGER3, ALDH1A2,
UQCRC1, TESC, DNAJC6, CHGA, INA, TACC1, COL3A1, HLA-B, DLST, PLIN3, IFIH1, EPS8L3, RHCG, NCOR2, CDK2AP1, HDAC1, PLCL1, EGR1, PFKP, EMP1, SLC25A1, KLF7, ASF1B, MAL, AKR1C1,
NEAT1, ASS1, ZFP36, TNIP1, RTCA, EEIG1, NT5E, COMT, MKI67, AK2, LSS, DDX11, HP1BP3, UMOD, AATF, ANGPT1, SNAP25, GAB2, EGR3, ANKFY1, TP53I3, ACAA2, SATB2, BMP4, TMPRSS4,
TUBB3, NNT, PER1, SLC12A2, CLDN8, AP3B1, NFKBIA, ZMAT3, RIMBP2, HNRNPF, ACTG2, ALDOB, AKTIP, CHST11, IL15RA, IFIT3, MAST4, NDUFV2, BCL3, GMDS, SCAMP1, SPATS2L, GASK1B, FAF1, RCAN1,
CAPNS1, PTPN2, PFKL, NOS1AP, KLK11, P2RX4, GBP2, CIZ1, PHF11, MUC13, SLC31A2, DNM1L, ACVR1B, MED6, KIF3B, TPM4, EIF3K, CD55, MAOA, DES, CREB3L1, TUBB2A, GALNT12, AIM2

Decreased expression (248):
DNAJA3, TIMM22, GPX1, GNG11, CD320, PRKAR2B, ADIRF, IL7R, FIS1, ADO, S100A8, CHI3L1, NIBAN1, AZGP1, TSPAN13, TARP, MYBL1, TMEM158, G0S2, IDO1, LGALS1, CYP4B1, CPA3, CLU, SDCBP,
GZMK, VTCN1, PPBP, P3H2, FTH1, TFPI2, AUTS2, GSPT2, BASP1, STK26, ZBTB18, ANXA3, MXRA7, APMAP, MMP9, SERPINE2, PHACTR2, MMP1, CSRP2, SOX11, APOBEC3G, ZBTB20, PTN, GSTM3, GPX3,
COMP, TIMP1, EMP3, GGH, ADD3, CSTA, CLIC3, ENPP1, JCHAIN, RASGRP1, NOTCH2NLA, LGALS13, CXCL9, FSTL1, ALDH7A1, GDF15, BCL2A1, SLC38A1, CD69, ADAM9, STC2, TNFAIP6, NPY1R, C1orf54, SLC15A2,
DCK, MBL2, RPA3, PPM1H, POLR2D, PAQR3, PF4, QSOX1, LRRC17, INTS6, MOK, CCL19, ZBTB38, UAP1, TIPRL, LST1, SCAND1, CPB1, P4HA1, PRPF40A, YTHDF1, TPSAB1, TMEM254, PAK1IP1, CXCL11,
MAD2L1, EFEMP1, DACH1, LDOC1, TYROBP, CSF2RB, TOB1, DNAJB14, NPC2, CD8A, HAUS3, GZMB, CCL5, LAPTM4A, PLS3, PDIA3, CLGN, TAX1BP3, ELOVL5, LY96, SLC16A4, TRIP6, PLEK, FXYD1, NKG7,
LCP1, PARK7, OAT, HMGN5, LGMN, LDLRAD4, CST7, CKS2, RNASE1, CACNA2D2, KRT19, TBC1D9, PTPRK, GPR183, TAGLN, CPVL, CYBA, GUCY1A1, VCAM1, LRRC15, NOTCH2, PTGER4, RLIG1, ABCC4, GZMA,
NDUFA7, AKR1B1, SDS, GSAP, PTGS2, SLC5A6, RPS5, GPNMB, DBF4, CXCL13, SELL, ARHGAP29, KRT5, ICAM2, BEX1, PFKM, PPP3CB, PLAAT3, GZMH, PLAAT4, PKIA, CNTN1, ZNF587, LPAR1, PLIN1,
IRX5, ID1, PPP1R3C, MICAL2, NXF3, TSPYL5, SLC7A5, PRKCZ, NANOG, G3BP2, XPNPEP1, ZNHIT1, SYNE1, FGFR3, ENO3, CLEC7A, SLC25A16, GGT1, SERPINB2, ATP13A3, LYPLA1, PIK3C3, PJA1, MT1M, SMURF2,
CD300A, ZNF264, ADIPOQ, BNIP3, FCGRT, CRY1, BEX3, CEP15, CEACAM8, EIF5A, PTK2B, AXL, RNF5, GJA1, PPP1R1A, MFAP2, PTHLH, BBX, THBD, TNNT1, ANXA10, BAD, NADK, ACTR2, ARPC1A,
TNFRSF25, PPM1B, RPL26L1, SRI, FBXO11, FCN1, MCTP1, DSE, PCMTD2, PDLIM5, SNX6, ACTA1, WARS1, RAB5IF, EREG, LYN, PAN2, SEH1L, RECK, PPIF, RIDA, MYB, VAV3
